# Omeprazole (sodium)_NCI-H23

Organism: Homo sapiens
Source: Harmonizome dataset Tahoe Therapeutics Tahoe 100M Perturbation Atlas
Set type: drug perturbation
Association: gene-drug perturbation associations by differential expression of gene following drug perturbation
Measurement: gene expression by RNA-seq

Omeprazole (sodium) perturbation in NCI-H23 cell line (Tahoe Therapeutics)

Increased expression (100):
EEF2, COPA, SMAD3, POLR2A, ZCCHC7, CCNL1, UBAP2L, BNIP3L, THSD4, KCNMA1, PHF21A, P4HB, YWHAE, PGK1, DENND1A, SEC31A, PRPF8, SREBF2, SEMA4B, KIAA1328, ZNF462, MAX, VCL, RLIM, RAD23B,
PTPRN2, RNF213, DAND5, TAS2R14, MSI2, EGFR, KIF1A, MYC, ATN1, UBR4, EPAS1, EPHA2, CNOT1, FAM13A, FMNL2, ITPR3, RAD51B, CRKL, FLNA, FNBP4, YTHDF3, DIDO1, NOLC1, COPB1, COG6,
IGF2, DNAJC10, MORF4L1, SRRM2, KIRREL1, ANK2, NFE2L1, EHBP1, USP37, ARFGAP1, TMED2, EGR1, PIK3C2A, EPRS1, MOB1A, POTEF, TANC2, SEC24A, CSDE1, SFTPA2, OSBP, ACTG1, PTPRF, MBNL2, GPATCH2L,
PCBP1, L1CAM, DDB1, EIF4E2, INTS1, ZZEF1, HCFC1, TOPBP1, SHANK2, SRP54, WRN, RBM28, KMT2D, TMEM39A, EIF2AK3, EIF3D, KCNQ5, DPYSL2, YWHAG, FOS, ZBTB5, HNRNPC, NCOR2, SEC22B, GABBR1

Decreased expression (100):
TFPI2 YBX3 KTN1 HSP90AB1 NIPBL PTMA SLC2A3 HNRNPA2B1 HSP90B1 TMSB10 HSP90AA1 GRAMD1B TPM3 RTN4 EIF2AK2 ZFAND3 ERRFI1 TPI1 VIM AKAP12 NPM1 CALM2 RPL37 RPS8 MCL1
RPS21 IGF2BP3 DNAJA1 RPL19 MYL12B STK4 WSB1 RPS29 RPS19 RPL26 TPT1 PCBP2 RPS12 EIF5B HLA-B FBXO11 EIF4G3 RPL37A RPLP1 YWHAB RPS3 NAP1L1 RPL23 PDE4D HNRNPK
RPS2 RPL38 EIF4G2 XPO1 WNK1 RPS6 RPS10 RPS15 PABPC1 ADAR SEPTIN7 CAPZA1 RPL35A ROCK2 IGF1R TM4SF1 IFI6 DDX17 RPS27 SET ITGA2 CCND2 RIMS2 ACTR2 CTTN
NUCKS1 RPL9 KPNA4 ATP1B3 GPHN RPS24 HNRNPU PHIP MORF4L2 RPL31 RPL12 TEAD1 MT2A IPO7 MDGA2 RPLP2 CLTC TOP2A YAP1 ANKRD12 RPL5 MED13L RAB10 HSPH1 RRM2
